pivampicillin-2945
Homo sapiens, Harmonizome dataset CMAP Signatures of Differentially Expressed Genes for Small Molecules

Set type: small molecule perturbation
Association: gene-small molecule associations by differential expression of gene following small molecule perturbation
Measurement: gene expression by microarray

Increased expression (100):
- A4GNT (alpha-1,4-N-acetylglucosaminyltransferase)
- ABCA7 (ATP binding cassette subfamily A member 7)
- ACADS (acyl-CoA dehydrogenase short chain)
- ALDOB (aldolase, fructose-bisphosphate B)
- APPBP2 (amyloid beta precursor protein binding protein 2)
- ARL4D (ARF like GTPase 4D)
- BIRC3 (baculoviral IAP repeat containing 3)
- BTN3A1 (butyrophilin subfamily 3 member A1)
- CACNG1 (calcium voltage-gated channel auxiliary subunit gamma 1)
- CASP10 (caspase 10)
- CCL4 (C-C motif chemokine ligand 4)
- CD47 (CD47 molecule)
- CDS1 (CDP-diacylglycerol synthase 1)
- CHRNA10 (cholinergic receptor nicotinic alpha 10 subunit)
- CLEC4A (C-type lectin domain family 4 member A)
- CLIC5 (CLIC family member 5)
- CRABP1 (cellular retinoic acid binding protein 1)
- CTNNBIP1 (catenin beta interacting protein 1)
- CYFIP2 (cytoplasmic FMR1 interacting protein 2)
- DCAF15 (DDB1 and CUL4 associated factor 15)
- DIRAS3 (DIRAS family GTPase 3)
- DOCK6 (dedicator of cytokinesis 6)
- DYNC2H1 (dynein cytoplasmic 2 heavy chain 1)
- EFNA4 (ephrin A4)
- EGR2 (early growth response 2)
- EPHB4 (EPH receptor B4)
- EPX (eosinophil peroxidase)
- ERG (ETS transcription factor ERG)
- EXTL3 (exostosin like glycosyltransferase 3)
- FLRT1 (fibronectin leucine rich transmembrane protein 1)
- FOXO1 (forkhead box O1)
- GBF1 (golgi brefeldin A resistant guanine nucleotide exchange factor 1)
- GDPD5 (glycerophosphodiester phosphodiesterase domain containing 5)
- GSDMB (gasdermin B)
- HAP1 (huntingtin associated protein 1)
- HCN4 (hyperpolarization activated cyclic nucleotide gated potassium channel 4)
- HEG1 (heart development protein with EGF like domains 1)
- IDS (iduronate 2-sulfatase)
- IFI6 (interferon alpha inducible protein 6)
- IL4R (interleukin 4 receptor)
- KCND3 (potassium voltage-gated channel subfamily D member 3)
- LHPP (phospholysine phosphohistidine inorganic pyrophosphate phosphatase)
- LILRB3 (leukocyte immunoglobulin like receptor B3)
- LOC390998
- LRRC23 (leucine rich repeat containing 23)
- MAP3K7CL (MAP3K7 C-terminal like)
- MASP2 (MBL associated serine protease 2)
- MCC (MCC regulator of Wnt signaling pathway)
- MEAK7 (MTOR associated protein MEAK7)
- MR1 (major histocompatibility complex, class I-related)
- MYH15 (myosin heavy chain 15)
- MZF1 (myeloid zinc finger 1)
- NAG18
- NRCAM (neuronal cell adhesion molecule)
- NUDT18 (nudix hydrolase 18)
- OAS1 (2'-5'-oligoadenylate synthetase 1)
- PCDH9 (protocadherin 9)
- POM121L2 (POM121 transmembrane nucleoporin like 2)
- POU1F1 (POU class 1 homeobox 1)
- PPP1R13L (protein phosphatase 1 regulatory subunit 13 like)
- PTCRA (pre T cell antigen receptor alpha)
- PVR (PVR cell adhesion molecule)
- RBFOX2 (RNA binding fox-1 homolog 2)
- RBPMS (RNA binding protein, mRNA processing factor)
- RDH5 (retinol dehydrogenase 5)
- RPL13P5 (ribosomal protein L13 pseudogene 5)
- RPLP2 (ribosomal protein lateral stalk subunit P2)
- SEC14L1 (SEC14 like lipid binding 1)
- SEC61A2 (SEC61 translocon subunit alpha 2)
- SFI1 (SFI1 centrin binding protein)
- SH3TC1 (SH3 domain and tetratricopeptide repeats 1)
- SIGLEC7 (sialic acid binding Ig like lectin 7)
- SLC11A1 (solute carrier family 11 member 1)
- SLC15A3 (solute carrier family 15 member 3)
- SLC16A5 (solute carrier family 16 member 5)
- SLCO4C1 (solute carrier organic anion transporter family member 4C1)
- SMARCD1 (SWI/SNF related BAF chromatin remodeling complex subunit D1)
- SNX29P2 (sorting nexin 29 pseudogene 2)
- SPINT1 (serine peptidase inhibitor, Kunitz type 1)
- SPTAN1 (spectrin alpha, non-erythrocytic 1)
- SSX1 (SSX family member 1)
- TAOK2 (TAO kinase 2)
- TAT (tyrosine aminotransferase)
- TCP11L1 (t-complex 11 like 1)
- TFAP4 (transcription factor AP-4)
- TGM4 (transglutaminase 4)
- THBS1 (thrombospondin 1)
- TNFRSF9 (TNF receptor superfamily member 9)
- TNNT1 (troponin T1, slow skeletal type)
- TNNT2 (troponin T2, cardiac type)
- TPMT (thiopurine S-methyltransferase)
- TRAF1 (TNF receptor associated factor 1)
- TRIM45 (tripartite motif containing 45)
- VNN1 (vanin 1)
- XAB2 (XPA binding protein 2)
- ZBTB22 (zinc finger and BTB domain containing 22)
- ZER1 (zyg-11 related cell cycle regulator)
- ZFHX4 (zinc finger homeobox 4)
- ZNF34 (zinc finger protein 34)
- ZNF43 (zinc finger protein 43)

Decreased expression (100):
SEMA3G, NOP2, BRIX1, ARL2, C11orf68, ANAPC15, NDUFAF7, TRAPPC6A, ZDHHC24, LMNB1, EDC3, MAP3K20, IFT81, ZNF33B, IKZF5, YIPF3, COA7, MGMT, DNAAF2, AIRIM, RPS6KC1, RHOBTB1, KAT2A, UNC93B1, KCTD20,
SRSF8, GUSBP3, PNPLA6, PCOLCE2, EXOC5, DCXR, BCCIP, NPIPB3, METTL4, HERC3, PPAN, SLC25A10, ATG16L1, ZNF134, ALG3, POR, KIF23, DDX10, CEP70, KCNA3, NAGPA, ZNF529, CHML, ADGRA3, ECSIT,
TBL3, POMGNT1, SLC27A5, FASTKD5, SCRIB, MRPL19, MCRS1, MINPP1, ACTR8, SPI1, IFIT2, OCEL1, CCNJ, DHX35, THRAP3, DHRS7B, C9orf40, MOGS, RFXAP, MRPS27, IFNAR1, POLR2F, DCPS, GFI1, MINDY3,
ELP5, SIRAL2, H2AC14, SNRPN, UGGT1, ZNF37BP, RPUSD2, ZNF480, CDT1, SNORA21, CD38, PTBP2, GRAMD1B, CLPB, TRNAU1AP, YY2, RPIA, OTUD3, TFB2M, FKBP4, PDZD7, WDR3, METTL16, MLF2, IMPACT
